Organism: Homo sapiens
Source: CM4AI KOLF21J CRISPRi Gene Perturbation Atlas, Harmonizome

Up-regulated genes (78):
- ANKRD35 (ankyrin repeat domain 35)
- ANXA2 (annexin A2)
- BMS1 (BMS1 ribosome biogenesis factor)
- BTBD8 (BTB domain containing 8)
- C11orf98 (chromosome 11 open reading frame 98)
- CA10 (carbonic anhydrase 10 (inactive))
- CD302 (CD302 molecule)
- CDH11 (cadherin 11)
- CIMIP4 (ciliary microtubule inner protein 4)
- CNOT6L (CCR4-NOT transcription complex subunit 6 like)
- CNR1 (cannabinoid receptor 1)
- DCTN3 (dynactin subunit 3)
- EIF2B5 (eukaryotic translation initiation factor 2B subunit epsilon)
- ELMOD2 (ELMO domain containing 2)
- ERCC1 (ERCC excision repair 1, endonuclease non-catalytic subunit)
- EXO1 (exonuclease 1)
- FAM43A (family with sequence similarity 43 member A)
- FLYWCH2 (FLYWCH family member 2)
- FRMD6 (FERM domain containing 6)
- GRIK2 (glutamate ionotropic receptor kainate type subunit 2)
- H1-2 (H1.2 linker histone, cluster member)
- H2AC6 (H2A clustered histone 6)
- H2BC11 (H2B clustered histone 11)
- H2BC4 (H2B clustered histone 4)
- H4C8 (H4 clustered histone 8)
- HFE (homeostatic iron regulator)
- HTRA1 (HtrA serine peptidase 1)
- IRF6 (interferon regulatory factor 6)
- KCNJ6 (potassium inwardly rectifying channel subfamily J member 6)
- KCNK6 (potassium two pore domain channel subfamily K member 6)
- KDM4D (lysine demethylase 4D)
- KHDRBS2 (KH RNA binding domain containing, signal transduction associated 2)
- KIAA0040 (KIAA0040)
- LRP4 (LDL receptor related protein 4)
- LY6G5B (lymphocyte antigen 6 family member G5B)
- MAPK14 (mitogen-activated protein kinase 14)
- MEGF9 (multiple EGF like domains 9)
- MROH9 (maestro heat like repeat family member 9)
- MTHFS (methenyltetrahydrofolate synthetase)
- MZF1 (myeloid zinc finger 1)
- NINJ2 (ninjurin 2)
- P4HA3 (prolyl 4-hydroxylase subunit alpha 3)
- PDLIM4 (PDZ and LIM domain 4)
- PHF21B (PHD finger protein 21B)
- PKD1L2 (polycystin 1 like 2 (gene/pseudogene))
- PPP1R3F (protein phosphatase 1 regulatory subunit 3F)
- PRDX5 (peroxiredoxin 5)
- PRELID3B (PRELI domain containing 3B)
- RAB43 (RAB43, member RAS oncogene family)
- RASEF (RAS and EF-hand domain containing)
- RBM45 (RNA binding motif protein 45)
- RGS10 (regulator of G protein signaling 10)
- RUSC1 (RUN and SH3 domain containing 1)
- S100A16 (S100 calcium binding protein A16)
- SHLD3 (shieldin complex subunit 3)
- SLC35B1 (solute carrier family 35 member B1)
- SNURF (SNRPN upstream open reading frame)
- STARD4 (StAR related lipid transfer domain containing 4)
- SYCE2 (synaptonemal complex central element protein 2)
- TK2 (thymidine kinase 2)
- TLL2 (tolloid like 2)
- TMEM14A (transmembrane protein 14A)
- TNFRSF12A (TNF receptor superfamily member 12A)
- TTC38 (tetratricopeptide repeat domain 38)
- USE1 (unconventional SNARE in the ER 1)
- VAPA (VAMP associated protein A)
- VMA21 (vacuolar ATPase assembly factor VMA21)
- WHR1 (winged helix repair factor 1)
- ZFP30 (ZFP30 zinc finger protein)
- ZIC1 (Zic family zinc finger 1)
- ZKSCAN5 (zinc finger with KRAB and SCAN domains 5)
- ZNF211 (zinc finger protein 211)
- ZNF213 (zinc finger protein 213)
- ZNF226 (zinc finger protein 226)
- ZNF318 (zinc finger protein 318)
- ZNF573 (zinc finger protein 573)
- ZNF75D (zinc finger protein 75D)
- ZNG1E (Zn regulated GTPase metalloprotein activator 1E)

Silenced gene: LSM10
